Organism: Homo sapiens
Source: CM4AI KOLF21J CRISPRi Gene Perturbation Atlas, Harmonizome

Up-regulated genes (308):
A1CF, AADACL3, ABCA9, ACE2, ACP6, ADAM8, ADGRG3, ADM5, AGPAT3, ALAS2, ALG1, ANKFY1, ANKMY2, ANKRD13B, AP1M1, APEX1, APOA5, APOL6, ARMC12, ARMH4, ASB12, ASMT, ATP6V0D2, AWAT1, B4GALT2,
BBOF1, BIRC7, BRAP, BTK, BTN1A1, C10orf105, C11orf87, C11orf91, C1GALT1C1, C20orf144, C22orf39, C2orf66, CACHD1, CACNA2D2, CACNG7, CALCA, CAMK1G, CAMK2B, CCDC185, CCDC87, CD5, CD70, CD96, CDC23, CDK6,
CEP350, CER1, CERS2, CES4A, CFAP299, CHRFAM7A, CHST12, CHSY1, CLDN5, CLEC18B, CLIC5, CLPSL2, CLXN, CNMD, COL11A2, COL15A1, COL20A1, COPE, COX6A2, CPB2, CPLX4, CRHBP, CRTAM, CRX, CYP2E1,
CYTIP, DGAT2L6, DGKD, DHFR, DIPK1A, DMD, DNAJC25, DPY30, DUSP1, DUSP13B, DVL3, DYNLT4, EAF1, EFCAB12, EIF3K, ELOA, ENO2, ENTPD2, EPB41L3, ETV2, EYA4, FADS6, FAM107A, FAM181B, FAM90A12,
FANCC, FN1, FPR1, FTH1, GAL3ST2, GALNT9, GGA1, GIPC3, GJB3, GLRA3, GMFG, GNG8, GNL2, GOLGA6D, GON7, GPRC5A, GRB2, GRIA2, GRIN2B, GRM2, GYPE, H3-5, H4C12, HAMP, HAUS2,
HBEGF, HCST, HEPHL1, HES2, HLA-E, HM13, HNF1B, HNRNPLL, HP, HSD11B1, HTRA3, ICAM4, IGFL4, IGSF23, IRAG2, ITCH, ITGAD, ITGB8, IVNS1ABP, IZUMO1, IZUMO4, KCNB2, KCND2, KDM7A, KHDC3L,
KIF19, KLK5, LCNL1, LIME1, LPA, LY9, MAGEB1, MAJIN, MAMSTR, MAP3K8, MAPRE3, MARCHF10, MCM3, MFAP4, MFSD6L, MGAT3, MGLL, MIS18A, MKRN2OS, MOGAT3, MON1A, MUC1, MYL10, MYL5, MYOT,
NAB1, NAP1L5, NDRG3, NDUFB2, NDUFB5, NECTIN1, NLRC4, NPIPA6, NPIPB9, NPM2, NPY2R, NRROS, NRSN1, NXPH3, ODF1, OPTC, OR52I2, ORM1, OTX1, PABPC1L2A, PAQR8, PBX1, PDZD7, PELO, PFKFB1,
PGAM2, PGC, PHYKPL, PIGL, PIPOX, PLCXD3, PLG, PNLIPRP1, PODXL, POF1B, POLD3, POU5F2, PPCS, PPM1M, PRDM12, PRDM16, PRDM7, PRG2, PRKAB1, PRMT6, PRODH, PRR27, PTGDR, PTGER4, PTPN22,
PUS1, RASD2, RCN1, REEP1, REEP6, RIIAD1, RNASE6, RNASEL, RNF17, RPA3, RPL27A, RRM2, RSPO1, SCN2B, SCRT2, SDR16C5, SERPINB3, SERPINE3, SKA1, SLA2, SLC16A11, SLC22A9, SLC25A41, SLC30A2, SLC39A4,
SLC66A3, SLC6A3, SLC7A4, SLX1A, SMCR8, SNRNP27, SNX24, SP1, SPATA31H1, SPATA4, SPOCD1, SPRN, SPRR2A, STARD6, STOML3, SULT6B1, SUN5, SYCE3, SYTL4, TAF9B, TBX15, TCF21, TEX19, TEX29, TEX53,
TGM1, TIMD4, TINCR, TLDC2, TLR5, TMEM150B, TMEM43, TMEM86A, TMPRSS6, TNFRSF11A, TNN, TNS3, TRIM15, TUBA8, TXNIP, ULBP3, UTS2, VCX3A, VPS37A, VSX1, WDR47, WDR64, WDR93, WNT4, YAP1,
YPEL4, ZC3H11D, ZC3H14, ZNF396, ZNF570, ZNF584, ZNF610, ZNF662

Silenced gene: TBC1D24
